# BRD-K91449330_1,2-dimethyl (3R)-3-(4-chlorophenyl)-4-oxo-3-(propan-2-yl)-1,2-diazetidine-1,2-dicarboxylate_HEPG2_6.0_h_10.0_um

Organism: Homo sapiens
Source: Harmonizome dataset LINCS L1000 CMAP Signatures of Differentially Expressed Genes for Small Molecules
Set type: small molecule perturbation
Association: gene-small molecule associations by differential expression of gene following small molecule perturbation
Measurement: gene expression by L1000 assay

Increased expression (35):
1060P11.3, ABHD4, ADIRF, AKR1C1, AKR1C2, AKR1C3, AMDHD2, CA2, CCK, CD24, CST3, DENND2D, G6PD, GCLM, HLA-DQA1, HMOX1, LDOC1, MAFB, MEGF9, NQO1, NQO2, PRSS2, PSMF1, PTPRO, RETREG1,
SC5D, SCML1, SFN, SFTPA2, SFTPB, SLC6A8, SLC7A11, SORL1, SQSTM1, TXNRD1

Decreased expression (22):
- NEDD9 (neural precursor cell expressed, developmentally down-regulated 9)
- IFI27 (interferon alpha inducible protein 27)
- SRGN (serglycin)
- PRAME (PRAME nuclear receptor transcriptional regulator)
- PDIA6 (protein disulfide isomerase family A member 6)
- COG2 (component of oligomeric golgi complex 2)
- GDPD5 (glycerophosphodiester phosphodiesterase domain containing 5)
- KLF4 (KLF transcription factor 4)
- PROM1 (prominin 1)
- TNFSF10 (TNF superfamily member 10)
- LYZ (lysozyme)
- F12 (coagulation factor XII)
- FAIM (Fas apoptotic inhibitory molecule)
- ADI1 (acireductone dioxygenase 1)
- PXDN (peroxidasin)
- SRSF6 (serine and arginine rich splicing factor 6)
- DLK1 (delta like non-canonical Notch ligand 1)
- ALDH2 (aldehyde dehydrogenase 2 family member)
- LPL (lipoprotein lipase)
- RTN2 (reticulon 2)
- RGS4 (regulator of G protein signaling 4)
- ZIC1 (Zic family zinc finger 1)
